Organism: Homo sapiens
Source: Harmonizome dataset CMAP Signatures of Differentially Expressed Genes for Small Molecules
Set type: small molecule perturbation
Association: gene-small molecule associations by differential expression of gene following small molecule perturbation
Measurement: gene expression by microarray

Increased expression (99):
NOX1 OPLAH KIF1C SULT1E1 PRELID3A CCL18 MAG ADRB1 PVT1 LHX1 IBA57 CAV2 HOXA1 APOBEC1 CES3 B9D2 MEP1B SLC12A8 EGOT FGF16 SLC22A7 RARRES2 FGF20 KCNG1 IFI6
LEF1 EPHB2 CADM4 VCX2 HTR1B ADIRF TAS2R4 ARG1 ZNF225 CMAHP TDRD12 SLC22A1 TAP2 TAS2R14 ANGPT4 TRD RPL7 POM121L9P DESI2 ATP2B3 SLC4A8 TACR1 CAMP PRDX2 ABHD2
EXT1 IGL POU6F2 IGLL1 DSC3 APOD MOB3B SLC23A2 CXCR3 CST8 EDDM3B TONSL SFTPA2 AICDA DCBLD2 OPTN WNT8B CDC42EP4 HLA-DPA1 CCDC70 PCDH9 NCAM1 CD177 BORCS6 GABRG3
RCE1 IGFBP5 CDK19 BCAS3 CRAT ZSCAN32 CBLIF GPM6B CD300C UGT2B17 NDRG2 DTX2P1-UPK3BP1-PMS2P11 BPY2 SLAMF7 COL4A3 RTEL1 DRC3 ACVR1B MST1 SLCO2A1 SLC6A20 ADAM28 ITPR2 TEAD3

Decreased expression (99):
ACADSB SPATA2L GABRA4 STAG3L4 MXD3 CD79A GALNT6 KIAA0753 TRIM68 TCTA ZFP30 TCTN1 TUBA3C TWIST1 STEAP1 APBB1IP DCAF13 C1orf159 CHST4 FBXL7 ZNF668 ZKSCAN8 SCUBE3 ASPSCR1 COPG2IT1
BAG4 BTF3P11 ZNF286A HOXC10 IRX5 PFN2 CHAC1 DDX31 TIMP2 SRPX GIT1 CDK20 ANXA2P3 CAMKMT MUC2 ZNF10 PRDM12 CYP17A1 SLC68A1 SH2D4A ABCC2 GAREM1 CD37 WT1-AS SOX12
CASS4 CDKL1 IGH TTC23 CNR2 STX5 HOXA6 RBFOX1 PDE7B INPP5E GSDMD VHL SIT1 GPR35 CEP15 H2AC13 ABL2 HOXC8 DZANK1 PRF1 NNAT POLH CEP131 KANSL1L ADORA3
SAV1 PLA2G12A C8A ZNF675 NCS1 GABRA2 PLA2G7 B4GALT2 TLR8 ZDHHC14 RAP1GAP2 BTBD18 GLRA1 IBSP PMFBP1 RIGI TRPC5 GABRR2 ANO2 PRDM13 GPATCH2L SFRP5 CLCN5 RPL23AP32

Set: scopolamine-3018
